Set: Cytarabine (hydrochloride)_SW48
Species: Homo sapiens
Database: Harmonizome dataset Tahoe Therapeutics Tahoe 100M Perturbation Atlas
Description: Cytarabine (hydrochloride) perturbation in SW48 cell line (Tahoe Therapeutics)
Set type: drug perturbation
Association: gene-drug perturbation associations by differential expression of gene following drug perturbation
Measurement: gene expression by RNA-seq

Increased expression (100):
- MDM2 (MDM2 proto-oncogene)
- HSPA5 (heat shock protein family A (Hsp70) member 5)
- DSCAM (DS cell adhesion molecule)
- PPP2R2A (protein phosphatase 2 regulatory subunit Balpha)
- GOLGA4 (golgin A4)
- PDE4B (phosphodiesterase 4B)
- KDM6A (lysine demethylase 6A)
- P4HA1 (prolyl 4-hydroxylase subunit alpha 1)
- ERO1A (endoplasmic reticulum oxidoreductase 1 alpha)
- GDF15 (growth differentiation factor 15)
- DDB2 (damage specific DNA binding protein 2)
- NUP58 (nucleoporin 58)
- LMO7 (LIM domain 7)
- MARK3 (microtubule affinity regulating kinase 3)
- CDPF1 (cysteine rich DPF motif domain containing 1)
- KMT2C (lysine methyltransferase 2C)
- WAC (WW domain containing adaptor with coiled-coil)
- TSC22D2 (TSC22 domain family member 2)
- COG5 (component of oligomeric golgi complex 5)
- ZFAND3 (zinc finger AN1-type containing 3)
- USP3 (ubiquitin specific peptidase 3)
- PUM2 (pumilio RNA binding family member 2)
- ZNF292 (zinc finger protein 292)
- RNF145 (ring finger protein 145)
- RBPJ (recombination signal binding protein for immunoglobulin kappa J region)
- STRN3 (striatin 3)
- DSPP (dentin sialophosphoprotein)
- FHIP1A (FHF complex subunit HOOK interacting protein 1A)
- PSME4 (proteasome activator subunit 4)
- BTAF1 (B-TFIID TATA-box binding protein associated factor 1)
- PPP2R5E (protein phosphatase 2 regulatory subunit B'epsilon)
- RLF (RLF zinc finger)
- GARS1 (glycyl-tRNA synthetase 1)
- BIRC3 (baculoviral IAP repeat containing 3)
- OSBPL3 (oxysterol binding protein like 3)
- RAB1A (RAB1A, member RAS oncogene family)
- HILPDA (hypoxia inducible lipid droplet associated)
- SLMAP (sarcolemma associated protein)
- RBM39 (RNA binding motif protein 39)
- COPA (coat protein complex I subunit alpha)
- UBA6 (ubiquitin like modifier activating enzyme 6)
- DYRK1A (dual specificity tyrosine phosphorylation regulated kinase 1A)
- CDC73 (cell division cycle 73)
- TAF1D (TATA-box binding protein associated factor, RNA polymerase I subunit D)
- CCNL1 (cyclin L1)
- OGA (O-GlcNAcase)
- ESYT2 (extended synaptotagmin 2)
- PPP4R3A (protein phosphatase 4 regulatory subunit 3A)
- PSMD14 (proteasome 26S subunit, non-ATPase 14)
- PPFIBP1 (PPFIB scaffold protein 1)
- RAB6A (RAB6A, member RAS oncogene family)
- ZMYM2 (zinc finger MYM-type containing 2)
- TFRC (transferrin receptor)
- TXNRD1 (thioredoxin reductase 1)
- RAB10 (RAB10, member RAS oncogene family)
- NAMPT (nicotinamide phosphoribosyltransferase)
- EIF4A2 (eukaryotic translation initiation factor 4A2)
- PCBP2 (poly(rC) binding protein 2)
- MAP3K2 (mitogen-activated protein kinase kinase kinase 2)
- TNFRSF10B (TNF receptor superfamily member 10b)
- HSP90AB1 (heat shock protein 90 alpha family class B member 1)
- WDR43 (WD repeat domain 43)
- KDM3A (lysine demethylase 3A)
- NPEPPS (aminopeptidase puromycin sensitive)
- NFKBIA (NFKB inhibitor alpha)
- MARCHF6 (membrane associated ring-CH-type finger 6)
- ANXA1 (annexin A1)
- TOP1 (DNA topoisomerase I)
- YBX3 (Y-box binding protein 3)
- WDR45B (WD repeat domain 45B)
- ARRDC3 (arrestin domain containing 3)
- FXR1 (FMR1 autosomal homolog 1)
- NBAS (NBAS subunit of NRZ tethering complex)
- PTBP2 (polypyrimidine tract binding protein 2)
- NCKAP1 (NCK associated protein 1)
- EEF1A1 (eukaryotic translation elongation factor 1 alpha 1)
- SDC4 (syndecan 4)
- ATP11B (ATPase phospholipid transporting 11B (putative))
- HIVEP2 (HIVEP zinc finger 2)
- BRWD1 (bromodomain and WD repeat domain containing 1)
- SEC24D (SEC24 homolog D, COPII component)
- PLK2 (polo like kinase 2)
- MAP4K5 (mitogen-activated protein kinase kinase kinase kinase 5)
- YTHDC1 (YTH N6-methyladenosine RNA binding protein C1)
- DIAPH1 (diaphanous related formin 1)
- TRA2A (transformer 2 alpha homolog)
- TFG (trafficking from ER to golgi regulator)
- PPP1CB (protein phosphatase 1 catalytic subunit beta)
- NDRG1 (N-myc downstream regulated 1)
- MED13L (mediator complex subunit 13L)
- SRP54 (signal recognition particle 54)
- ZNF654 (zinc finger protein 654)
- DDIT4 (DNA damage inducible transcript 4)
- TMOD3 (tropomodulin 3)
- SEC23A (SEC23 homolog A, COPII component)
- GFPT1 (glutamine--fructose-6-phosphate transaminase 1)
- RREB1 (ras responsive element binding protein 1)
- SERPINB5 (serpin family B member 5)
- MON2 (MON2 regulator of endosome-to-Golgi trafficking)
- SPAG9 (sperm associated antigen 9)

Decreased expression (100):
- HMGA2 (high mobility group AT-hook 2)
- IMMP2L (inner mitochondrial membrane peptidase subunit 2)
- PTMA (prothymosin alpha)
- HSP90AA1 (heat shock protein 90 alpha family class A member 1)
- ACTG1 (actin gamma 1)
- RAD51B (RAD51 paralog B)
- CD55 (CD55 molecule (Cromer blood group))
- EGR1 (early growth response 1)
- FHIT (fragile histidine triad diadenosine triphosphatase)
- FRAS1 (Fraser extracellular matrix complex subunit 1)
- CD36 (CD36 molecule (CD36 blood group))
- GAPDH (glyceraldehyde-3-phosphate dehydrogenase)
- SYNE2 (spectrin repeat containing nuclear envelope protein 2)
- EGFR (epidermal growth factor receptor)
- EZR (ezrin)
- LAMA4 (laminin subunit alpha 4)
- LOC102724023 (glutamine amidotransferase class 1 domain containing 3B)
- CCSER1 (coiled-coil serine rich protein 1)
- TMSB10 (thymosin beta 10)
- ATXN1 (ataxin 1)
- RPS6 (ribosomal protein S6)
- EHBP1 (EH domain binding protein 1)
- FERMT1 (FERM domain containing kindlin 1)
- MKI67 (marker of proliferation Ki-67)
- CUX1 (cut like homeobox 1)
- RPS24 (ribosomal protein S24)
- RPL35A (ribosomal protein L35a)
- EXOC4 (exocyst complex component 4)
- RPS8 (ribosomal protein S8)
- CENPF (centromere protein F)
- DOCK5 (dedicator of cytokinesis 5)
- HNRNPA2B1 (heterogeneous nuclear ribonucleoprotein A2/B1)
- HDAC2 (histone deacetylase 2)
- SCD (stearoyl-CoA desaturase)
- ZFP36L1 (ZFP36 like 1 zinc finger CCCH-type)
- TOP2A (DNA topoisomerase II alpha)
- SLC2A1 (solute carrier family 2 member 1)
- CD9 (CD9 molecule)
- RPL31 (ribosomal protein L31)
- NAALADL2 (N-acetylated alpha-linked acidic dipeptidase like 2)
- RPLP1 (ribosomal protein lateral stalk subunit P1)
- RPL34 (ribosomal protein L34)
- AKAP12 (A-kinase anchoring protein 12)
- GPHN (gephyrin)
- BMP4 (bone morphogenetic protein 4)
- VTI1A (vesicle transport through interaction with t-SNAREs 1A)
- PPP3CA (protein phosphatase 3 catalytic subunit alpha)
- LRP8 (LDL receptor related protein 8)
- FOS (Fos proto-oncogene, AP-1 transcription factor subunit)
- MAML3 (mastermind like transcriptional coactivator 3)
- HMGA1 (high mobility group AT-hook 1)
- MTAP (methylthioadenosine phosphorylase)
- PARD3B (par-3 family cell polarity regulator beta)
- SMYD3 (SET and MYND domain containing 3)
- RPL12 (ribosomal protein L12)
- ANXA2 (annexin A2)
- RPS25 (ribosomal protein S25)
- RPS29 (ribosomal protein S29)
- GPRC5A (G protein-coupled receptor class C group 5 member A)
- SLCO1B3-SLCO1B7 (SLCO1B3-SLCO1B7 readthrough)
- HSPD1 (heat shock protein family D (Hsp60) member 1)
- NTSR1 (neurotensin receptor 1)
- ANK3 (ankyrin 3)
- DIAPH2 (diaphanous related formin 2)
- FLOT1 (flotillin 1)
- ITPKC (inositol-trisphosphate 3-kinase C)
- SKAP1 (src kinase associated phosphoprotein 1)
- RPL37A (ribosomal protein L37a)
- CMSS1 (cms1 ribosomal small subunit homolog)
- RCOR1 (REST corepressor 1)
- CCND1 (cyclin D1)
- EFNB2 (ephrin B2)
- VCL (vinculin)
- TPT1 (tumor protein, translationally-controlled 1)
- RPS12 (ribosomal protein S12)
- ZBTB20 (zinc finger and BTB domain containing 20)
- CTDSPL (CTD small phosphatase like)
- PHF14 (PHD finger protein 14)
- HNRNPU (heterogeneous nuclear ribonucleoprotein U)
- ITGB4 (integrin subunit beta 4)
- PMEPA1 (prostate transmembrane protein, androgen induced 1)
- RPLP2 (ribosomal protein lateral stalk subunit P2)
- RPS19 (ribosomal protein S19)
- TUBB (tubulin beta class I)
- FOXP1 (forkhead box P1)
- TENM3 (teneurin transmembrane protein 3)
- CMIP (c-Maf inducing protein)
- AGAP1 (ArfGAP with GTPase domain, ankyrin repeat and PH domain 1)
- RPS23 (ribosomal protein S23)
- RABGAP1L (RAB GTPase activating protein 1 like)
- TEAD1 (TEA domain transcription factor 1)
- S100A6 (S100 calcium binding protein A6)
- RPS3 (ribosomal protein S3)
- ARID1B (AT-rich interaction domain 1B)
- MPRIP (myosin phosphatase Rho interacting protein)
- RPL7A (ribosomal protein L7a)
- SGPP2 (sphingosine-1-phosphate phosphatase 2)
- RPS13 (ribosomal protein S13)
- RPL9 (ribosomal protein L9)
- PATJ (PATJ crumbs cell polarity complex component)
